Gene set: ATR knockdown 96h PC3
Species: Homo sapiens
Database: Enrichr library L1000 Kinase and GPCR Perturbations
Set type: genes differentially expressed after knockdown, knockout, mutation or overexpression of the named gene
Resource: https://clue.io/

Up-regulated or higher (300):
LRRC1 CFAP68 ADAM7 MACF1 TMEM143 MYO5A WHR1 ADAM5 SHARPIN ZBTB44 GDF11 EPN3 RAP1GAP MTMR10 UCP1 BEND5 NSD3 SLC25A12 SPRING1 HOXD3 SART3 GCKR BPNT1 SPINT3 FLJ20712
ZBP1 ANP32CP ANO2 RBMXL2 GTPBP1 DGKB B9D1 KLHL35 EPB41 RETN PRDM9 PDCD11 OR2F1 ELMO3 FAM135A MASP1 FUT5 PRO2964 CHST5 MROH9 CYB5R1 N4BP1 IGKV4-1 PCDH11X GJB4
CNOT4 MAU2 MYT1 MC3R TPT1 SMR3A NEUROG3 KIR3DL1 ATXN7L3B GCNT4 SLC9A3 GPR15 RAB9BP1 PKDREJ HCG4B AKAP6 MUSK KIF21B FRMD1 ARMC9 TTC38 SCAND2P POSTN GRIN2B MEF2D
CIDEB ZNF234 EFNA2 CDKL1 COG2 MFSD11 IGLV1-40 ZC3H7B TRPC5 HCN4 MARS1 NEUROD4 ULK4 PTGDR KDM8 MYOG OR2J2 LOC100128640 ZBED4 SAA3P USH2A PCDHGA11 ESRRB IFNA10 PTGS2
MAPK4 RPS28 PSG11 NOCT TAS2R4 CHMP1A TNRC6B NOP14-AS1 SP2 RPRM RAD52 ZNF460 PURG LATS1 PPY2P TACR1 SLC25A30 HS3ST3B1 TCEA2 CEACAM21 ABCA5 IFNA2 MTCL2 WNT1 FAM13C
INHBE KISS1 ADGRV1 FBXO4 PRKG1 NPY6RP COPB1 ACKR4 TP53AIP1 NRL P2RY10 PLAAT2 BANP MYH14 CRYBA2 FOXN3-AS2 SLC28A2 DIAPH2-AS1 SMNDC1 TEC NOP16 SLC25A6 LOC100505870 KRTAP1-3 ABO
CYP2A7P1 GGPS1 AP4S1 H2AC15 TTLL5 OR7A10 ZNF212 SAMD14 KRTAP4-7 ACHE MAGEB4 OR1E1 THPO CETN3 RS1 TSKU HSF4 ZNF471 GJA9 TLE6 ADRA1A RPL18 ABCD4 HTR4 RNF122
ZNF816 SYP FAM76A GNB3 KCNAB1 AIPL1 CARD14 LOC100130331 THAP4 ZNF79 ABL2 AGAP2 GPR12 ARAP1 ITGB1 SPTBN5 HR44 GPX5 RSBN1 TMEM186 SLC19A4P ACOT11 GRID2 OR2B2 UBC
HECW1 DNAH17 EDA NR2E3 GABRQ RARS2 LOC441204 CHRNB3 ZZEF1 IL17A CBX2 HCG9 LOC100287483 TRMT44 TDRKH KDM3A GPER1 USP22 SMARCD3 NPVF RFX3 EPM2A DLG2 DHDDS C14ORF56
PSG1 GRIN1 CBLB DAPK2 TRIM10 HES2 CEP250 TBX5 ZNF287 KLHL18 GBX1 DDIT4 KCNA1 LOC257152 MGAT5 VPS53 MYO3A CHRNA10 RBM38 IFIT2 PTGDR2 URB1 RREB1 GAL3ST4 RASGRP2
SYT12 IGLV4-60 SLC28A1 COPE SPAG11B RSAD2 IMPG1 WFDC8 EXOC6B LRRC3 NCR2 RPS20 MLLT3 PAX4 PCDHGA9 GMFG THAP3 SEMA6B IFNA5 PIN1P1 CYP2U1 ADAMTS2 ASMTL-AS1 EDDM3A CCDC28A
LINC00260 PMFBP1 PSG3 RPS2P45 MCUB AVPR1A FGF21 RPL12 HOXD1 LINC00574 KRCC1 OR11A1 ST3GAL5 TPSG1 CRISP1 HHIPL2 INHBC KNL1 TOX4 TAOK1 LCN2 PAX1 NAGPA RARB TTBK2

Down-regulated or lower (300):
ABI2, ACOT7, ACTB, ADAM17, ADAMTS8, ADCY3, ADORA1, AKAP10, ANK1, ANKEF1, ANXA2P3, ANXA3, APH1B, ARHGAP24, ARHGAP28, ASB1, ATAD3A, ATP2A2, ATP5F1B, BACE1, BAG3, BAP1, BECN1, BICD2, BMP8B,
BRCA1, BRF1, BTN3A3, BUB1, C10orf88, C19orf53, C22orf31, C2CD5, C6orf15, CABP2, CABYR, CACNA1G, CALU, CCDC15, CDC14B, CDC25C, CDH6, CDK1, CDKL2, CEMIP2, CENPB, CENPF, CEP170, CHAF1A, CHD9,
CHRD, CHST10, CIAO1, CIRBP, CKLF, CLSTN1, CNDP2, CPS1-IT1, CRACDL, CREB1, CREBZF, CRTAP, CSTF1, CTDP1, CUL5, CXCR5, CYB5A, CYP2B6, DAG1, DAZAP1, DAZL, DCAF10, DCHS2, DEK, DESI2,
DGCR11, DHRS7, DHX57, DMC1, DNAJC10, DNAJC22, DNAJC9, DPH5, DPPA4, DPY19L4, DYNC1I2, E2F1, EFCAB14, EGFR, EIPR1, ENOPH1, EP400, ERCC6L, EZH2, FAH, FAM224A, FASTKD2, FCHO1, FGF13, FHL2,
FHL3, FKRP, FNDC11, FNTB, FOXM1, GABRA3, GATA1, GEMIN6, GFRA2, GINS3, GLCE, GLYAT, GNAT3, GPLD1, GRK2, GSN-AS1, GTSE1, H2BC11, HABP4, HAT1, HCN2, HFE, HIC1, HIKESHI, HIRIP3,
HMGB1, HOXA11, HOXB9, HTR1A, HTR1D, ILK, INPP5D, INTS15, ITGB3BP, KAT6A, KCNAB3, KDELR2, KDM4D, KIAA0586, KIF20B, KLF8, KRT35, KRTAP5-9, LARP4, LDAH, LIG3, LILRA5, LIMD1, LRP10, LRRC61,
MAG, MAP3K10, MAPRE3, MBNL1, MBOAT7, MCM3, METAP2, METTL16, MITF, MKS1, MLH1, MOS, MRPL11, MS4A5, MST1R, MTHFD1, MTNAP1, MYBL2, NASP, NAXD, NCAPG2, NECTIN1, NEMP1, NF2, NIF3L1,
NIN, NIPSNAP1, NKX6-1, NPAT, NPHP4, NR1H3, NR2F6, NT5DC2, NUP43, OAZ3, ODF1, OPRL1, OR1A1, OSGIN2, PAGR1, PAK1, PCDHA3, PCLAF, PCMT1, PDE7B, PEX3, PGRMC1, PHEX, PHKA1, PHLDA1,
PHOX2B, PHTF2, PI4KB, PIGN, PIGQ, PIK3R4, PKLR, PLOD1, POLA1, POLR1F, POU3F3, PPM1G, PPP2R5A, PPT1, PRCP, PRKAG1, PRKN, PRODH2, PTGER3, QPCTL, RAB5C, RAB8A, RAG2, RANBP1, RASA1,
RBBP4, RBM4, RBMS2, RCN2, RERE, RFC1, RFXAP, RHO, RPA2, RPL41, RPS13, RPS18, S100A5, SAP130, SEC14L3, SEMA4F, SENP3, SERPINB6, SGK2, SGPL1, SGPP1, SKP1, SLC17A1, SLC18A1, SLC25A20,
SLC35B1, SLC35G2, SLC9A7, SMARCAL1, SMURF1, SNTB2, SNX3, SPA17, SSX5, STAT5B, STIL, STUB1, SUV39H1, SYPL1, TASOR, TBC1D29P, TCL6, TCP10L3, TDP1, TFDP3, TIMELESS, TLE1, TLR6, TMCO1, TMPO,
TNKS, TPCN1, TRBV10-2, TRDMT1, TREH, TSPY1, TTC31, TUBA8, UBE2A, UBE2H, UBR7, ULBP2, USP24, USP49, VCP, WDR76, WWOX, XPO4, YTHDC2, ZIC4, ZNF174, ZNF200, ZNF239, ZNF318, ZNF638
